# Losartan-1000 mg/kg in Water-Rat-Heart-1d

Organism: Rattus norvegicus
Source: Enrichr library DrugMatrix
Set type: genes differentially expressed in rat or human cells and tissues after a compound
Resource: https://ntp.niehs.nih.gov/drugmatrix/

Up-regulated or higher (320):
Abra, Acadl, Acads, Acat1, Acot13, Acsl1, Acta1, Actn2, Adi1, Adora3, Ak3, Akap8l, Akr1b1, Akr1c14, Ankrd10, Anxa1, Aopep, Apoe, Araf, Arl6ip5, Atp5f1c, Atp5f1d, Atp5pb, Atp6v1f, B3galnt1,
Baat, Babam2, Bach1, Bag3, Bcas2, Bfar, Bhlhe41, Bola1, Bsg, Btf3, Bzw2, Camk1, Casq2, Cavin1, Ccdc80, Ccnd2, Cd36, Cd48, Cd63, Cd74, Cdc42, Cdc50a, Cdh13, Chkb, Chst10,
Chtopl1, Ckm, Clic5, Clu, Col4a1, Col4a5, Col6a3, Copb2, Cops4, Coq3, Cox5a, Cpt1b, Cpt2, Cryab, Csrp1, Csrp3, Cstb, Ctnnal1, Ctsc, Ctsd, Ctsf, Cyp4b1, Dcn, Dcxr, Ddx6,
Decr1, Dgat2, Dhrs7c, Dlat, Dnaja2, Dsp, Dstn, Echs1, Eif2b4, Eif4ebp1, Emc3, Ephx1, Fabp4, Fam111a, Fam162a, Fcgrt, Fh, Fhl1, Fitm1, Fkbp1a, Folr1, Fundc1, G3bp2, Gadd45a, Gamt,
Glod5, Glul, Gnpat, Got2, Gpx3, Guk1, Gyg1, Gypc, Hadh, Hadhb, Hbp1, Herpud1, Hhatl, Hibadh, Hnrnpa1, Hnrnpf, Hprt1, Hrc, Hsbp1, Hspa8, Hspb7, Hspb8, Ibsp, Igfbp5, Ikzf5,
Ivd, Jade1, Kcna2, Kcnj8, Kcnt1, Kdelr1, Khdc4, Kiaa1191, Klf9, Kmt2b, Lamp1, Ldb3, Ldha, Ldhal1, Ldhb, Lgals3, Lmcd1, Lmod2, LOC120102456, LOC685548, Lrg1, Ltap1, Ltbp4, Luc7l2, Lum,
Lyz2, Maf1, Mag, Me3, Mfn2, Mgat3, Mgp, Mmp2, Mpc1, Mpst, Mrps16, Mrps23, Mrps24, Mrps35, Mrps7, Msrb1, Mtus1, Mybpc3, Myh9, Myl3, Mylk3, Napa, Ndfip1, Ndufaf8, Ndufb8,
Ndufs6, Nit2, Nme2, Npm1, Nptn, Nr0b2, Nrbp2, Nrep, Obscn, P4hb, Pabir1, Palm2akap2, Pccb, Pcmtd2, Pde2a, Pdk1, Pdk2, Pdk4, Pdp1, Pecr, Per1, Perp, Pfdn5, Pfkm, Phlda1,
Phldb1, Pln, Pmp22, Popdc2, Ppif, Ppm1b, Ppp1cc, Ppp2ca, Ppp2r1b, Prkar1a, Prph, Psenen, Psma1, Psma2, Psma4, Psma6, Psmb4, Psmc1, Psmc5, Psme1, Ptgr1, Pttg1ip, Pxdn, Pxmp2, Rab11a,
Rab12, Rab28, Rac1, Rack1, Raly, Ramp2, Rapgef5, Rbis, Retreg1, RGD1563521, Rgs5, Rnf130, Rpl12, Rpl29, Rpl32, Rps10, Rps11, Rps15, Rps17, Rps20, Rps6, Rpsa, RT1-Da, S100a16, Sccpdh,
Scoc, Sdcbp, Sdf4, Sdhd, Selenbp1, Selenop, Selenow, Sert1, Sesn1, Sh2b1, Shisa5, Slc25a20, Slc25a3, Slc2a4, Smad5, Smyd2, Snx3, Sod1, Sorbs1, Sox18, Sparc, Sparcl1, Spink8, Spop, Sptbn1,
Srsf11, Srsf5, Sub1, Swi5, Tacr1, Taldo1, Tceal8, Tcp11l2, Tfam, Tie1, Tmbim6, Tmed2, Tmem126a, Tmem82, Tmod1, Tnfrsf12a, Tnfsf12, Tnni3, Tnnt2, Tpm1, Tpm4, Tprg1l, Tpt1, Trir, Tsc22d1,
Tspan12, Ttc1, Ube2b, Ube2g1, Ucp2, Ugp2, Uqcrc2, Usp2, Vamp5, Vdac2, Vegfb, Vim, Vps29, Vps51, Wbp2, Wdr18, Xirp1, Ybx1, Ypel3, Zfp36l1

Down-regulated or lower (280):
Pdlim5, Rbpms, Dnajc15, Ctsh, Rtl8a, Zfp330, Zfx, Slco2b1, Papolb, Pgam1, Calm3, Atp5mc1, Fmc1, Rnf10, Apoo, Prps1, Mavs, C18h18orf32, Alpk3, Pdlim1, Kcnk3, Nlgn2, Klc1, Dnaaf9, Gja1,
Clpx, Irf7, Cxxc5, Irx4, Fads3, Alkbh3, Uqcrh, Acadvl, Apba2, Samm50, Babam1, Tgm2, Ppp1r18, Thada, Ywhag, Fam98a, Gga3, Itm2c, Ndufb11, Ptgfrn, Pts, Prdx2, Rnf7, Dhrs11, Anapc5,
Suclg1, Hmga2, Rpl6, Phb2, Pklr, Psmd11, Rexo2, Trim28, Micos10, Usp5, Zfand6, Sf3b2, Mrfap1, Arhgap21, Son, Ndufv2, Sh3bgr, Tfrc, Arid2, Ywhah, Rhoc, Zeb1, Wls, Cox7b, LOC312678,
Gsta2, Fhl2, Ptcd3, Pnpt1, Acaa2, Itga7, Mef2a, Nr3c2, Uncx, Rpl10, Rps8, Hk1, Plxnd1, Trnt1, Banf1, Trim72, Rpl39, Chchd3, Tjp1, Stk10, Tubb4b, Mdh2, Puf60, Cops9, Adam15,
Alas1, Btg2, Wdr83os, Septin4, Mfn1, Armc10, Tmem212, Dapk1, Gnat3, Serbp1, Gnb1, Copg1, Vdac3, G0s2, Slc25a4, Urod, Mrpl28, Manbal, Abcb6, Egln1, Coq10a, Flna, Ccl6, Ppp1r14c, Prc1,
Rere, Hacd1, Tmem256, Tsen34, Psmd2, Rhot1, Tcp1, Purb, Klc4, Mrpl42, Bmal1, Txlnb, Ubqln1, Psmb7, Cisd1, Ufl1, Inpp5a, Timm8a1, Cox10, Csde1, St3gal6, Akt1, Idi1, Ythdf3, Fbxw5,
Tns1, Spcs3, Sod2, Kank1, Hltf, Cdk19, Osbp, Gars1, Tmem14c, Armcx3, Akr1a1, Lix1l, Dyrk2, Dram2, Ndufa5, Rrad, Rmnd5a, Hmgn3, Ddit4l, Coa5, Triobp, Dynll1, Popdc1, Fth1, Pitpnb,
Plxnb1, Ap1s2, Lsm14a, Gpc1, Txnip, Septin9, Kansl2, Hnrnpk, Ttyh3, Dusp7, Hcfc1r1, Ndufa3, Ybx3, Degs1, Ankmy2, Tmed7, Plcg1, Abca1, Emc10, Cisd3, Atp5mc2, Apln, Cnp, Ndufb5, Atp5po,
Timm10, Tomm22, Wsb2, Slc19a1, Nipsnap1, Man1c1, Acox1, Fblim1, Pnpla2, Pkig, Ctnnbl1, Gask1b, Psmb3, Rab11b, Tspan3, Nf1, Rbpms2, Dars1, Crat, Rangrf, Thap3, Snrnp27, Myadm, Mmp15, Bckdhb,
Tmem134, Ccdc47, Nexn, Atp1b1, Vegfa, Mrps5, Ehd4, Cep85, Pfdn1, Timm17a, Ttn, Ctbp1, Eef1g, Penk, Mvk, Manba, Rpl21, Mypn, Isg20l1, Slc12a7, Map2k1, Tmcc2, Trim35, Tigar, Ndufaf3,
Atp5mc3, Tmem65, Miga2, Dennd5a, Slc38a2, Cox7a2l, Lzts2, LOC690109, Atp5f1a, Ptpn11, Hspe1, Rpl23, Tle5, Pkdcc, Akt2, Prelid1, Prp2, Xpo7, Poglut3, Cavin2, Stat3, Uso1, Ppp1r3c, Hnrnpm, Col5a3,
Tmem38a, Dlc1, Depp1, Tln1, Ntm
